# NM-PP1

Organism: Homo sapiens
Source: Enrichr library LINCS L1000 Chem Pert Consensus Sigs
Set type: genes differentially expressed after treatment with a drug or compound
Resource: https://maayanlab.cloud/sigcom-lincs/#/Download

Up-regulated or higher (246):
SPON2, KRT6A, SIAH2, HOXB7, TNFRSF1A, DNAJC12, ELP1, LPAR1, KANK2, PSMB8, GPC4, CYB5A, MCOLN1, PRF1, VLDLR, PSMD3, PTGER4, ITGA8, COG2, SLC2A1, SOD2, GNAS, ZNF22, DDOST, SLC4A4,
PSAP, IDO1, ADA, FIS1, SLC27A2, RCAN2, TRIP6, CKAP4, DDAH2, PGAM1, CD9, CD81, ACP6, KCNK3, CEACAM6, RPS4Y1, NUCB1, GSDME, MCTP2, BCHE, STAT6, SERPINB3, CLIC4, LPP, AKR1A1,
ABCB4, ALCAM, ENO2, RAD23A, MAP7, RHOH, KCNJ2, MAGEA3, SIDT1, ZNF586, CXCL11, FOXG1, EIF4B, DHPS, TSC22D1, NREP, SFTPB, PFKP, FLOT1, NTS, MREG, TCF12, ENSA, CA2, SLC47A1,
SLC1A3, GCLC, ATP6AP1, SDF4, AMACR, REXO2, AMMECR1, GSTA1, PSG5, FXYD3, ARF3, RND3, CERS2, HOXB2, S100A2, TSPAN6, MS4A1, SFTPA2, LIMA1, CST7, KDM5D, TNFAIP8, IVNS1ABP, CD8A, MME,
LYN, PLAGL1, ARPP21, PWP1, PCCB, MAGEA6, P4HTM, SEL1L3, CKB, CXCL10, TMEM14A, ATP2B4, GRIA2, AQP3, MSL1, HLA-B, CA11, PLCB1, GSAP, PENK, AGTR1, CD164, FGB, CA12, AKAP7,
SRC, KRT13, SLC15A2, AR, TACC1, PROCR, VWA8, KIF20A, FSTL1, MLPH, HLA-C, HBB, EIF1AY, CPM, KCNN2, CNPY3, ACKR3, PRUNE2, AIM2, HPGD, TRAF5, SPRR1B, ITGA3, TPD52L1, LITAF,
GLUL, ENPP2, TSKU, TMSB15A, ALDH1A2, EMX2, CACNB2, IGFBP2, SERPINB2, CAMK2N1, IFITM2, BTBD2, FNDC3B, LY6E, HOXB13, VEGFA, JCHAIN, SEZ6L2, PFKM, NPY, NT5DC2, BSG, TOX, RAB38, TUBB,
BASP1, BANK1, AP2M1, TLE5, IL1A, MSX1, PBX1, USP9Y, FBN2, CEACAM5, MED24, UBA1, SLC6A8, GANAB, ADM, GZMB, ENPP4, HMG20B, NDUFAF3, MEIS1, NETO2, CAMKK2, GNAI1, CLCA2, PLTP,
NOP53, ARHGAP44, PKM, GPR88, IMPA2, SLC39A6, PLEKHA5, IFITM3, MGLL, CDC20, GSTA4, FBXO11, TNFSF10, FGG, EHMT2, RNF130, LGSN, CAV1, SMPDL3B, PLPP3, LTA4H, DST, PUF60, APLP1, RNF5,
EGFL6, COL4A5, AHNAK2, COL21A1, GALNT7, SELENBP1, ZNF264, SERPINI1, ITGB5, ALDH3A2, CAPG, IFITM1, AUTS2, FKBP11, ECI2, USP11, CCN3, PACSIN3, SELENOP, MSRB2, CAPNS1

Down-regulated or lower (246):
HOXD1 CALCRL PFDN4 NUP50 ARHGAP25 ANPEP DNAJA1 PLLP IDI1 BGN TFPI2 MCAM HIC2 LYZ MSANTD2 THBS1 HOMER1 DHRS2 AHR SRPX JOSD1 TM4SF1 PLAT SPTLC2 GPX2
FBP1 DEFA4 CILP DTL ANXA1 ADD3 SARAF MSH6 EPAS1 MFAP3L DACT1 PVALB MAMLD1 SLC24A3 CLEC2B GSTM3 VAMP8 SAMSN1 TIMM10 SOX9 RELN IL1R1 PEG3 THBS2 FST
MAOB ATP6V1G1 PTPRE COL5A2 PRNP NUP93 RBBP8 AKAP12 EAPP LPAR6 STAR CX3CR1 RCBTB2 COBL FOS TM6SF1 NMRK1 SPINT2 NFIB GTF2B IFRD1 SNRPG AEBP1 TSPYL5 NANS
SPATA2L DCN DNAJB4 EVI2A KCNJ16 MRPL18 IER5 IL6ST GGCT TMED5 CLEC7A ATP6V0B CD55 DOK5 KCTD12 CHIC2 NR4A2 AFP GOLGA8A PPIF BID MPC1 AREG IARS2 LCN2
FABP4 SYNM ID4 ZFPM2 PADI2 CBFB HMOX1 LST1 VWF VASH1 RAD51C KLK10 C3 MTF2 CLDN5 COX7B ELF5 C7 MYH11 CRYBG3 HAT1 CSRP1 PPP1R13B VTCN1 HAMP
HSPA6 ENPP1 CD52 EGR2 PELI1 ICAM2 CKS2 GOT1 LSM5 MICAL2 OSER1 SERPINA3 RPA3 HAL SGK1 TSPAN8 ALOX5 RRP12 THAP11 RAB11FIP1 HSPA1A CORO1A AHSG KLHL21 COL9A3
TUBB6 IKZF1 G0S2 PLK1 RGS10 BHLHE41 BAG3 TXNDC9 COMP CIAPIN1 TGFBR2 C3AR1 SFRP4 TOB1 COL16A1 TLR5 EPCAM DHCR24 CRISPLD2 MAFB COXFA4 CKLF HMGCS1 FKBP5 TIPARP
TMEM243 RAP2A GMFG PHTF2 SLC20A1 IL10RA ARHGAP15 FOXC1 DLK1 CFAP20 NQO1 SRGN NR2F1 SGCE SNRPB2 RNASET2 EIF5 KRT23 THBS4 CFD GINS2 PRPF4 BCAS2 ZBTB18 RNF138
RAP2B FN1 GADD45B FILIP1L S100P SLC30A1 CDKN1A ARL4A MGP CDH1 CXCL8 DNAJB1 TRIM29 NID2 COL10A1 CD93 CYBA FAM53C SERPINF1 MT1F HHEX STK10 ABHD3 ARHGAP29 CITED1
JAG1 ENC1 UFD1 PLS3 MT1E NXF1 TEX10 SORL1 HSPH1 NPTX2 RNF128 HSPA8 PDCD4 IL17RB MAP1LC3B F2RL1 INSIG1 ARHGDIB TBPL1 NR2F6 FOSB
